Organism: Homo sapiens
Source: Harmonizome dataset LINCS L1000 CMAP Chemical Perturbation Consensus Signatures
Set type: small molecule perturbation
Association: gene-small molecule associations by differential expression of gene following small molecule perturbation
Measurement: gene expression by L1000 assay

Increased expression (238):
SLTM, TTC28, PHF3, BLTP1, KMT5B, IBTK, DIP2C, BBS1, WDR19, VPS13C, KCTD7, PNISR, WDR59, ANKRD11, CEP350, EP300, SMC3, JMJD1C, ABCC10, DDX5, ZC3H11A, RSRC2, UPF3A, ZCCHC14, FNBP4,
SETBP1, TOX3, CTSL, ATAD2B, RBM41, SETD6, PHLPP1, ARGLU1, TMEM131, PABPC1, SPG11, CCNT2, PHF8, SYNE1, SNX1, RASA2, BTN2A1, ZMIZ1, TOB2, COL6A1, MAU2, DAAM2, KTN1, RBM26, TRIM44,
SH3BGRL, CSAD, CDK5RAP3, LRCH3, RBPJ, DUSP5, PHIP, GCLC, FRYL, YTHDC1, POLR1HASP, MDFIC, MCM2, RGP1, RRN3, LPIN2, SETD4, TASOR2, DGS2, NFS1, RASA4, TUT4, IGF2R, FAM184A, WDFY3,
EP400, WWOX, LRP2BP, SCARF1, PIGG, AUTS2, UBR2, IST1, RNF4, BTN2A2, MLXIP, FSCN1, PLCH1, SMARCA2, FEM1B, INSR, ZNF274, PPWD1, ZNF135, MMP2, BRD1, PCNX4, CCPG1, NEMF, ANKS1A,
GRB10, GOLGA8A, FAM193A, ARHGEF7, JADE1, MAN2A1, ZNF281, CENPC, MBTPS1, MED23, EGLN1, RBL2, TNFAIP8, GSAP, RPA1, RAB7A, LRPAP1, PLCE1, ABCG1, CEP192, MBD4, SUGP2, EEF1A1, MTMR3, RAPGEF2,
ALG13, ATM, GATAD1, CAPN7, SETD2, ENAH, SSX1, THUMPD1, CLCN3, TNS3, LINC00115, CALCOCO1, RALBP1, MSL3, SRSF11, MECP2, MAEA, AMT, TCF12, GPATCH8, PIKFYVE, ARHGEF2, DYNC1I1, PPFIA1, TRPS1,
TMEM87A, MARF1, SPG7, ANKRD17, ENTPD4, CCL13, ACSL3, MAGEF1, SMCHD1, HECA, OFD1, ARSB, SMC1A, DERL1, CHST1, SOCS6, S100A6, KANK2, LBH, NEK9, SEC63, NMBR, DENND4C, MSN, COL4A6,
NID2, SUPT7L, ERCC5, ZNF84, TGOLN2, HERC1, WRN, CTSK, PPFIBP2, ARHGEF12, PNN, ADAM12, POU2AF1, TNKS, ZMYND11, CPM, TXLNA, UBE3A, RAB3GAP1, NCOA1, VAMP1, ZCCHC8, WWC3, AKAP8, TPBG,
DNMT1, SMARCA1, RERE, TBC1D5, SAYSD1, ATG14, G6PC2, SRSF4, LONP2, PIK3C3, MCM9, MED14, USP47, SLIT2, JAK1, DPYD, ICE1, CKAP4, SLC24A1, GRAMD4, TMEM63A, CLCN6, U2SURP, TVP23B, AHCYL1,
RBM5, TPCN1, SF3B1, HMBOX1, SATB1, FUT9, YLPM1, DDX42, LRP12, KCNJ2, NCOA3, TAAR2, S100PBP

Decreased expression (377):
SCNM1, ATP2B3, SIVA1, NXT1, CINP, PITX3, SNRPB, MAL, UROS, MYBL2, NCS1, KLK15, ACOT8, CBX8, SNCB, VAMP5, RWDD2B, SURF2, S100G, ABHD8, LIN7B, SZRD1, VAPB, KCNS1, LYL1,
UBE2NL, LFNG, MOSPD3, ENTPD6, JAM2, FOXL1, GJA8, ZNF79, MRPL58, PRDM8, MRPS7, BNIP1, FNDC4, TIMM10, SLC12A5, PSMF1, H1-3, HOXC8, CACNA1F, SDHAF1, CENPX, LRRC20, FANCA, HES2, PPP1R2C,
TSLIG2, JPT1, LAGE3, CCK, HAUS7, NHP2, XRCC3, BIRC5, COPS7B, ANGPT4, WDR62, MAPK11, MRPL17, SLC25A23, SNAPC2, CDKL2, ZMAT5, POLR2F, EDC3, ADRB1, UBE2M, ANKRD2, ILK, UBE2D4, RHOG,
GID8, PRAMEF11, TRIAP1, LZTS3, P2RX2, LAMTOR2, NABP2, POLR2D, EMC9, AP2S1, OLFM1, CACNA1S, NEUROG2, COMMD9, GIPC1, RFX2, CREB3, EMX1, EFNA2, GTF3A, PLA2G3, TOMM22, ITGAE, MYCNOS, SELENOW,
CHRNA3, ADISSP, BORCS8, SLC18A3, KLHL1, ZNRF4, LGALSL, C19orf53, MRPS11, PSMD4, FUT6, LRRC3, TFPT, GZMM, HARS1, GEMIN7, H1-1, PYY2, MGMT, CACNG3, SYN1, SNX17, PACC1, ZNF324B, DTYMK,
CAV3, IGFLR1, BCL7C, TYROBP, SNN, RBFOX1, SSTR5, CCT7, THAP3, MECR, PAX3, SLC38A12, FKBPL, SCN2A, ZC3H3, OR3A2, RWDD1, GFRA2, NEUROG3, CLTB, TTC1, CEBPA, SOX21, LST1, TRNAU1AP,
MAPKAP1, CENPA, PRICKLE3, ATP5MC1, NFU1, PTCRA, PMS2P4, H1-5, GET3, SLC9A3, RNASEH2A, H1-4, BAD, ETV2, EIF4A1, GFUS, CACNB1, USP39, TEX13A, ITPKA, HSDL2, TOLLIP, TOX4, PODXL2, CR2,
TLX3, ARHGDIG, LY86, NOL12, POLD1, PSPN, ARHGDIA, PYY, MT3, RPS9, LILRA4, AP4M1, MBD3, ATOX1, TBX10, ELOA2, ABCB8, ACTL6B, NDUFB7, SLC2A4RG, NT5DC2, SNRPB2, SCNN1D, LDHA, SPTB,
LMX1B, FKBP8, NDUFA7, FAF1, ZBTB32, COPE, HROB, RPL3L, ITPA, TMEM160, NOS1, HDHD3, PCDH1, HTR3B, TACO1, CRYGC, NPFFR1, TREX2, BFSP2, ATP2A1, NPHS1, GP9, RNF25, ASIC2, LHX5,
ABCD1, MYL6B, PMS2P5, PRKG2, FANCC, HOXB13, NTN1, FUT3, AIF1, PDE11A, LSM4, ABO, MYH7B, EDA2R, HRAS, FGF21, MAP3K10, MAPK4, GNB2, PRR34, ETFB, LINC01587, CDCA4, GRIK5, CACNB3,
PDCD1, BTNL8, CAMKV, ADRA2B, FEZ1, MAPKAPK3, HOXD12, FFAR3, SYT5, ARMC6, TIMCC, MGAT1, TSPAN32, BMP10, NOP14-AS1, FABP5, GADD45GIP1, KCNQ4, RAC3, SLC13A4, SLC66A1, NPAS1, PTMS, CAPN5, HSPB6,
GET1, MRPS12, MRPL23, ST8SIA2, NAA10, PSMD8, ASNSD1, TGM3, ZFP36L1, OTUD7B, CARTPT, EEF1A2, ASIP, PNO1, COX6A2, FGF3, RPIA, EMC6, GRB2, RPA2, GRM2, DNAJB5, ALOXE3, WDR41, GLRA2,
SLC2A8, CDT1, OR2H2, PARPBP, CDCA3, RPL14, PEX5, KLHDC3, BAIAP2, LBX1, TMED3, ATOH1, TERT, NRBP1, RPL26L1, PRSS50, B4GALT7, PMVK, UQCC1, NDUFB8, EIF2B2, BBLN, TIMM8B, IFT52, TEX28,
CCNK, MMP17, SSNA1, PDE6G, TAGLN3, FOXB1, EXOSC5, MRPL41, FXYD7, ARFRP1, SLURP1, NEUROD6, KCNQ3, MYCN, BATF3, TRIM15, ERI3, RHOC, CENPO, HTR1A, DUSP21, SNRPF, P2RX3, PSMC4, GPX1,
FBXO24, AP5S1, SYP, FGF17, PKMYT1, NOP56, ELP5, YY1, CATSPERG, EDN1, RPS6KB2, HBB, NPM3, ARHGAP28, TNNI1, SLC1A5, TRPM8, DCXR, TM4SF5, PLEKHA4, POLE3, CLPP, SEMA6C, KCNQ2, VIPR1,
TPSD1, PHKG1

Set: BRD-K02087489
